Set: Syndecan-1 Regulating Extracellular Vesicles GSE134741 2
Species: Mus musculus
Database: Enrichr library RNAseq Automatic GEO Signatures Mouse
Study: GSE134741
Set type: genes differentially expressed between conditions of a GEO RNA-seq study

Up-regulated or higher (250):
Klf7, Itprid2, Fcgrt, Slc27a1, Ptprg, Fam171b, Mxra8, Crebrf, Ctsa, Slc38a7, Cyp4f13, Clcn6, Cntln, Tanc1, Tef, Bmp5, Pxylp1, Stard9, Plin4, Trpm4, P2rx4, Atp6v0d1, H2-Q6, Gmpr, Sorbs1,
Dhx58, Txndc16, Dzip1, Wdr81, Ccpg1, Wdr45, Rasl11a, Cbr2, Gm43302, Atrnl1, Nexn, Ager, Nr1d1, Tmem106b, Txnip, Sema3d, Zcwpw1, Cyp39a1, Cpq, Atraid, Zfyve26, Tanc2, Gem, Mib2, Uap1l1,
Wbp2, Rell1, Tspan12, Vgll2, Tnfsf13, Slc44a2, Eya4, Ebf4, Itgb4, Myct1, Trim12c, Dclk1, Gnpda1, Arhgef10l, Lipe, Sord, Gstt1, Ypel2, Nfat5, Mcoln1, Spice1, Gprin3, Sorl1, Hexb, Trp53inp1,
Slc36a1, Gbp7, Plin3, Agt, Akap13, Ifit2, Bmf, Myo1e, Mtss2, Dpep2, Adamtsl5, Sftpb, Per3, Rora, Agtrap, C1ra, Myo1b, Gpr146, Lyst, Prelp, Nr3c1, Hip1r, Slc8b1, Ago4, Sema3b,
Sgce, Slc7a2, Zfp773, Mturn, Enpp5, Neurl1b, Ppm1h, Masp1, Cic, Tap2, Plxnd1, Adgrl2, Ppt1, Mapt, Vegfb, B2m, Rragd, Lamb2, Dcaf6, Impact, Dclk2, Msmo1, Washc2, Syne2, Ankrd12,
Ephb6, Myo7a, Tmem44, Tpp1, Klf13, Axl, Klf11, Vps18, Lrpap1, Ephx1, Nlrc5, Hap1, Cacna1g, Ptgds, Nr1d2, Acsl3, Glmp, Zfhx2, Smad6, Mfsd1, Eya1, Srebf1, Zmym6, Uba7, Pik3ip1,
Klhl24, Fnip2, Insig1, Gns, Zfp704, Osbpl1a, Serpinb8, Hexa, Ctsl, Adi1, Zbtb47, Rnf157, Ncoa1, Natd1, Heca, Pdk2, Ppfibp2, Vps35l, Cdk14, Npnt, Atp6v0a1, Cd55, Lpcat1, H2-Q4, Fbxl20,
Akt3, Caskin1, Sorcs2, Appl2, Dvl2, Dcn, Cfap43, Ctsd, St3gal4, Alcam, Itga10, Renbp, Angptl2, Ifi27, Cd36, Mfsd11, Crlf1, Calcoco1, Gaa, Pdgfra, Pltp, Mindy2, Ctns, Gxylt2, Als2cl,
Asah2, Fhod1, Ifih1, Ankrd6, Tmx4, Ift80, Fam221a, Gm7910, Cmya5, Fnip1, Lamp2, Tspan7, Ncam1, Cpt1a, Ostm1, C1s1, Efna5, Rere, Dipk1a, Dpysl2, Ppargc1a, Slc5a3, Uvrag, Mef2a, Grina,
Sp110, Wls, Grn, App, Prune2, Fbxo44, Cped1, Slc66a3, Ankrd50, Gigyf1, Clcn7, Crebl2, Neu1, Atf5, Kank2, Slc12a6, Fign, Psd3, Spry2, Trim56, Usp35, Fgf1, Arsa, Mroh1, Slc12a2

Down-regulated or lower (250):
4930486L24Rik Abcc1 Abce1 Actr3 Adarb2 Ahcyl Ajuba Ak2 Akr1b1 Aldh1a1 Amd1 Anp32e Anxa8 Atic Aurka Bcas1 Bop1 Btf3 Bub1 Bysl Bzw1 Bzw2 Cacybp Cad Calm1
Calr Ccna2 Ccnd1 Ccnd2 Ccnf Cct2 Cct3 Cct4 Cct5 Cct7 Cct8 Cd248 Cd2ap Cdc42ep1 Cdc42ep2 Cdk18 Cdk6 Chp1 Chst15 Cmpk1 Ctps1 Ddah1 Ddx21 Dkc1 Dock5
Eef1b2 Eef1d Eef1g Efnb2 Eif2b5 Eif3b Eif3j2 Eif4a1 Eif4g1 Eif5a Eno1b Ergic1 Etf1 Fam107b Fer1l6 Fgfr3 Fkbp10 Fkbp4 Fkbp5 Fstl1 Ftsj3 G3bp1 G6pdx Gart Gask1b
Gdpd5 Gemin5 Glud1 Gm13394 Gm6644 Gpd1 Gpx1 Gramd1b Grwd1 Gspt1 Gsto1 Gsr Hdlbp Heatr1 Heatr3 Heg1 Hsp90ab1 Hsp90b1 Hspa4 Hspa5 Hspd1 Hspe1 Hsph1 Htra1 Htra2
Hyou1 Ifrd2 Igfbp5 Impdh1 Ipo5 Kars1 Knop1 Krt19 Krt8 Lamc2 Lgals2 Lig3 Loxl2 Lrp2 Lrrc59 Lyar Mak16 Manf Me2 Mgat3 Mical2 Mlf2 Mpzl2 Msln Mt2
Mtap Mthfd1 Muc5b Mybbp1a Mybl2 Nadk Nap1l1 Nhp2 Nkain1 Nme1 Nme2 Nmnat2 Noc2l Myc Nol9 Nolc1 Nomo1 Nop2 Nop56 Npm1 Npm3 Nsun2 Nucleolin Odc1 Ola1
Ostc P4hb Pa2g4 Pabpc1 Pabpc4 Pclaf Pdia3 Pdia4 Pdia6 Pgam1 Pgd Pgk1 Phldb2 Plk1 Podxl Polr1a Pop1 Ppa1 Pparg Ppl Ppp2r2b Ppp2r2c Prdx1 Prep Prmt7
Prss23 Psma3 Pus7 Pwwp3b Rad23b Rcc1 RP24-560O24.2 Rpl6 Rpl8 Rpn1 Rps2-ps10 Rps26 Rps27a Rpsa Rras2 Rrm2 Rrp12 Sec61a1 Selenof Serbp1 Serpinb9b Sfxn1 Sh3bp5 Slc25a5 Slc30a1
Slc35d1 Slc7a6 Smpd3 Snd1 Snrpa1 Snx18 Snx4 Snx5 Sorbs2 Sparc Spcs3 Srm Stip1 Strap Surf4 Syngr2 Me1 Tcp1 Tfg Tgm2 Timm8a1 Tkt Tln2 Tmem176a Tmem176b
Tmem97 Tnfrsf21 Tnip3 Tomm70a Tprg1 Tsr1 Ttll12 Tubb4a Txn1 Txnrd1 Ube2o Ube2s Uck2 Ugdh Upk1b Urb2 Usp10 Vars1 Wdr43 Wdr77 Ybx1 Ybx3 Ywhag Ywhaz Zfpm1
